Gene list: Vemurafenib A375R 10 doses - 75mg-kg GSE64741
Species: Homo sapiens
Database: Enrichr library RNA-Seq Disease Gene and Drug Signatures from GEO
Study: GSE64741
Set type: genes differentially expressed between conditions of a GEO RNA-seq study
Resource: http://www.ncbi.nlm.nih.gov/geo/

Up-regulated or higher (491):
ACAA2, ACADVL, ACBD6, ACTB, ADAM15, AHNAK, AK2, AKR1B1, ALYREF, AMOTL2, ANP32B, ANXA1, ANXA2, ANXA5, AP2M1, AP2S1, APEX1, ARHGDIA, ARL2, ARL6IP1, ARL6IP4, ARPC5, ASF1B, ASNS, ATAD3A,
ATIC, ATP1B3, ATP5F1A, ATP5F1B, ATP5F1C, ATP5F1D, ATP5MC2, ATP5MC3, ATP5PB, ATP5PO, AVPI1, AXL, B2M, BAD, BCAP31, BCAR3, BGN, BIK, BRK1, BSG, BTF3, BUD31, C19orf33, C1QBP, CALR,
CAPG, CAPN2, CAPNS1, CAV1, CAV2, CAVIN1, CCDC124, CCT2, CCT3, CCT5, CCT7, CD151, CD44, CD59, CD63, CD81, CD9, CD99, CDC20, CDC25B, CDC37, CDH2, CDK4, CDT1, CFL1,
CHCHD2, CIRBP, CKB, CKS1B, CLU, CMSS1, CNBP, CNN2, COL1A1, COL6A1, COL6A2, COMT, COPE, COTL1, COX4I1, COX5B, COX6A1, COX6C, COX8A, COXFA4, CPA4, CRIP2, CST3, CTAG1A, CTAG1B,
CTNNAL1, CTSB, CTSD, CUTA, CYB5R3, DCTN2, DDIT4, DDOST, DDX39A, DHCR24, DHFR, DKK1, DPP9, DPYSL3, DTYMK, DUSP4, DUT, DYNC2I2, EBNA1BP2, EBPL, ECHS1, EDF1, EEF1B2, EEF1D, EEF2,
EFHD2, EIF3B, EIF3C, EIF3D, EIF3F, EIF3G, EIF3I, EIF3K, EIF3L, EIF4A1, EIF5A, EMP1, EMP3, ENO1, ERGIC3, ERP29, ESD, ETFB, EWSR1, EZR, FAU, FBL, FH, FIBP, FKBP8,
FLII, FLNA, FN1, FOSL1, FOXM1, FST, FSTL3, FTH1, FUS, GAPDH, GARS1, GHITM, GLUD1, GNG4, GPI, GPRC5A, GPX4, GRHPR, GSTP1, GTF3A, GUK1, GYPC, H1-2, H2AC18, H2AC25,
H2AX, H2AZ1, H2BC12, H3-3A, H3-3B, H4C9, HAUS1, HDGF, HIGD1A, HINT1, HLA-A, HLA-C, HLA-E, HMGB1, HMGB2, HMGN2, HNRNPA1, HNRNPAB, HNRNPM, HSPA8, HSPA9, HSPD1, IARS2, IDH3B, IGFBP3,
IGFBP4, IGFBP6, ILF2, IMP4, IMPDH2, IRAK1, ITGB5, JMJD8, JPT1, KARS1, KDSR, KHDRBS1, KIFC3, KPNA2, KRT7, KRT80, KRT81, L1CAM, LAMP1, LAPTM4A, LASP1, LDHB, LGALS3, LGALS3BP, LMAN2,
LMNA, LMNB2, LONP1, LPCAT1, LSM3, LY6E, MAP2K2, MARS1, MBD2, MCM2, MCM7, MDH2, MDK, METRN, MGLL, MICOS10, MPG, MRFAP1, MRPL20, MRPL3, MRPL37, MRPL4, MRPL51, MRPS24, MTHFD2,
MYBL2, MYDGF, MYH9, MYOF, MZT2A, MZT2B, NARS1, NAXE, NDUFA1, NDUFB4, NDUFB9, NDUFS2, NDUFS8, NDUFV1, NENF, NHP2, NME1, NME2, NMRAL1, NOC2L, NQO1, NT5C, NUCB1, NUCLEOLIN, OAZ1,
P4HB, PA2G4, PAGE5, PARK7, PCID2, PCOLCE, PDIA3, PDIA6, PDLIM1, PDLIM2, PEBP1, PES1, PFN1, PGAM1, PHB1, PHB2, PHF19, PHGDH, PIGT, PINK1, PKM, PKN1, PLCD3, PLEC, PLK1,
PLK2, PLPP2, PLTP, PMF1, POLR2E, POMP, PPIA, PPIB, PPM1G, PPME1, PPP1CC, PPP1R14B, PRDX1, PRDX2, PRDX4, PRDX6, PRKCSH, PRMT1, PRSS23, PSAT1, PSMA2, PSMA7, PSMB1, PSMB4, PSMB7,
PSMC3, PSMC5, PTDSS1, PTMA, PTMS, PTPRF, PXDN, QSOX1, RAB1B, RAB34, RABL6, RACK1, RAN, RANBP1, RANGAP1, RBBP7, RBFA, RBM3, RER1, RFC2, RIN1, RNASEH2A, RNF145, RP11-572P18, RPL12,
RPL13A, RPL14, RPL17, RPL19, RPL21, RPL22L1, RPL23AP42, RPL24, RPL35A, RPL36, RPL37A, RPL5, RPL6, RPL7, RPL7A, RPL8, RPLP0, RPN1, RPS11, RPS16, RPS18, RPS2, RPS20, RPS23, RPS27,
RPS27A, RPS28, RPS29, RPS2P5, RPS5, RPS7, RPS8, RPS9, RPSA, RRM2, RTN3, RUVBL1, RUVBL2, S100A10, S100A4, S100A6, SAE1, SAP18, SARS1, SDC4, SDF4, SEC11A, SEC61A1, SEM1, SERBP1,
SH3GL1, SHMT2, SIGMAR1, SKP1, SLC1A5, SLC25A3, SLC25A5, SLC25A6, SLC2A4RG, SLC39A1, SLC3A2, SLC4A2, SLC7A1, SLC7A5, SMARCA4, SMARCB1, SNF8, SNRPA, SNRPB, SNRPD1, SNRPE, SNRPF, SOD1, SORBS3, SPCS1,
SPNS2, SRSF3, SSR2, SSRP1, STMN1, STMN3, STOML2, STRAP, SUMF2, SUMO1, TECR, TEX264, TFDP1, TGFB1, TGFBI, TIMP2, TIMP3, TK1, TKT, TM4SF1, TMA7, TMBIM6, TMEM109, TMEM14B, TMEM14C,
TMPRSS15, TMSB10, TNFAIP2, TNFRSF1A, TPGS2, TPI1, TPM2, TPPP3, TRA2B, TRAP1, TRBC2, TRIB3, TRIM28, TSC22D1, TSEN15, TSPO, TTLL12, TUBA1B, TUBA1C, TUBB, TUBB4B, TUFM, TXN, TXNL1, TXNL4A,
TXNRD2, TYMS, UBBP4, UBE2C, UBXN6, UQCRC1, UQCRC2, UQCRH, VOPP1, WDR1, WDR83OS, XRCC5, XRCC6, YARS1, YWHAQ, ZFHX3

Down-regulated or lower (498):
ACTG1, ACTR2, ADAM19, ADIPOR1, AIDA, AKAP12, AKIRIN1, AKT1S1, AKT3, ALDOA, ALDOC, ALKBH5, AMD1, AMOTL1, ANKH, ANP32E, AP000769, AP1S1, AP1S2, AP3S1, ARCN1, ARF1, ARPC1A, ARPP19, ARRDC3,
ATF3, ATG12, ATOX1, ATP5F1E, ATXN2L, ATXN7L3B, AZIN1, BAG3, BAX, BCL2L1, BCL7B, BHLHE40, BLOC1S2, BLOC1S6, BMAL2, BNIP3, BOLA2B, BRD2, BRWD3, BTBD1, BTG1, BTG2, C12orf75, C5orf24, CALM2,
CALU, CAPRIN1, CAPZA1, CCDC69, CCDC90B, CCN2, CCND1, CCNG1, CCNI, CDC42, CDK16, CDK2AP1, CDKN1A, CELF1, CENPB, CEP170, CERS2, CHMP5, CKS2, CMBL, CMPK1, CMTM7, CNOT7, COPZ1, COX20,
CREBL2, CSDE1, CSNK1E, CSNK2A1, CSTB, DAP, DDX3X, DEDD, DESI2, DLG4, DNAJA1, DNAJB1, DUSP3, DUSP5, DUSP6, DUSP7, DYNLL2, DYNLRB1, DYNLT3, DZIP1, E2F4, EEF1A2, EGLN1, EGR1, EI24,
EIF1, EIF2A, EIF2S3, EIF3A, EIF3E, EIF3H, EIF4A2, EIF4B, EIF4EBP2, EIF4G2, EIF5, ELK1, ELK3, ELL2, ELOA, ENO2, ENSA, ERCC1, ERGIC1, ERRFI1, ESM1, ETF1, FADS1, FAM120A, FAM20B,
FBXO27, FBXW11, FBXW2, FDFT1, FDPS, FERMT1, FKBP1A, FOS, FOXD1, FTL, GABARAP, GDF11, GDI1, GNAS, GNB1, GNG10, GNG12, GOLGA4, GOLM2, GPR153, GRAMD1B, H1-0, HEXIM1, HHLA1, HMGA1,
HMGA2, HMGCS1, HOXB2, HSP90AA1, HSPA1A, HSPA1B, HSPB1, HSPH1, ID3, IDI1, IDS, IER2, IER3, IER5, IFI16, IFNGR2, IGF2BP2, IGF2BP3, IGFN1, IL11, ILRUN, INHBA, INPP5F, INSIG1, IPO7,
ISG20, ITGA1, ITGB3, ITPRID2, IVNS1ABP, JUN, JUND, KIAA0040, KIAA1191, KIF3B, KIF3C, KIF5B, KISS1, KLF10, KLF2, KLHL5, KXD1, LAMC1, LDHA, LIF, LIMK1, LPXN, LRATD2, LRRC75A, LRRK1,
LSM12, LSM14A, LTAP1, LYPLA1, MAP1LC3B, MAP4K4, MAPK6, MAPKAP1, MARCKSL1, MAT2A, MATR3, MAZ, MCFD2, MCL1, MCRIP1, MDM2, METTL9, MEX3C, MIF, MLX, MORF4L1, MORF4L2, MOSMO, MRGBP, MRPL17,
MSANTD3, MSI2, MSN, MT-ATP6, MT-CO1, MT-CO3, MT-CYB, MT-ND2, MT-ND4, MT-ND5, MT-ND6, MT2A, MTAP, MTPN, MTRF1L, MTRNR2L12, MVD, MXI1, MYEOV, MYL6, NACC1, NAMPT, NAP1L1, NCS1, NDRG1,
NES, NGRN, NHERF2, NIBAN2, NME4, NMNAT2, NOTCH2NLA, NPAS2, NPM1, NRAS, NRN1, NUDT4, NUFIP2, NUS1, OAF, OST4, PABPC1, PAEP, PAIP1, PANK3, PAPOLA, PCBP1, PCBP2, PCGF2, PCNP,
PDCD2, PDLIM4, PEA15, PERP, PFDN2, PFDN4, PFKFB4, PGK1, PHC2, PHF10, PHLDA1, PHLDA2, PICALM, PITPNC1, PLIN2, PMAIP1, PMEPA1, PNN, PNRC2, POLR2M, PPFIBP1, PPP1CB, PPP1R11, PPP1R15A, PPP1R15B,
PPP1R18, PRELID3B, PRKAR1A, PRRX1, PTBP3, PTEN, PTP4A1, PTP4A2, PTPN12, PUM2, PURB, PXN, PYGB, R3HDM2, RAB13, RAB1A, RAB22A, RAB5B, RABGGTB, RAD23A, RAD23B, RAP1A, RAP2C, RASSF8, RBPJ,
RGS16, RGS2, RHOB, RHOC, RNF11, RNF144A, RP11-382A20, RP11-466H18, RPL10, RPL10A, RPL13, RPL15, RPL18, RPL18A, RPL22, RPL23, RPL23A, RPL26, RPL27, RPL27A, RPL28, RPL29, RPL31, RPL32, RPL36A,
RPL37, RPL38, RPL39, RPL4, RPL41, RPLP1, RPLP2, RPS10, RPS13, RPS17, RPS19, RPS21, RPS24, RPS25, RPS27L, RPS3, RPS3A, RPS4X, RPS6, RSL1D1, RUNX3, S100A11, S100A16, S100A2, SAT1,
SCD, SCG5, SCRN1, SDHC, SEC14L1, SELENOW, SEMA7A, SERF2, SERP1, SERPINE1, SET, SFRP1, SH2B3, SH3BGRL3, SH3KBP1, SH3PXD2A, SHC1, SINHCAF, SLAIN2, SLC14A1, SLC25A1, SLC25A37, SLC25A39, SLC26A2, SMS,
SMURF2, SNX3, SNX5, SOX10, SPARC, SPATA13, SPRED1, SPRY2, SPRY4, SPTSSA, SQSTM1, SREBF2, SRP14, SRP72, SRP9, SRRM2, SRSF6, SRXN1, ST13, STC1, STX16, STX1A, SULT1B1, SYNCRIP, SYTL5,
SZRD1, TAB2, TAF15, TAF1D, TAGLN2, TAGLN3, TCEA1, TCEAL4, TGFA, TGM2, TM9SF3, TMEM123, TMEM158, TMEM167A, TMEM230, TMEM256, TMEM263, TMX4, TNC, TNFRSF12A, TNFRSF21, TNIP1, TNPO1, TOMM20, TOMM5,
TOMM7, TOP1, TPM1, TPM3, TPM4, TRIM44, TRNP1, TWF1, TXNRD1, UAP1, UBA2, UBALD2, UBC, UBE2D3, UBE2E1, UBE2J1, UBE2Q2, UBE2S, UBE2V1, UBTD2, UFM1, UHMK1, USF2, USO1, USP12,
VEZF1, VGF, WAC, WBP2, WDR26, WIPF1, WSB2, WWTR1, YAP1, YBX1, YBX3, YOD1, YRDC, YWHAG, YWHAZ, ZCCHC24, ZFAND2A, ZFP36, ZFP91, ZNF385A, ZNF532, ZNF664, ZPR1
